Organism: Homo sapiens
Source: Enrichr library LINCS L1000 Chem Pert
Set type: genes differentially expressed after treatment with a drug or compound
Resource: https://clue.io/

Up-regulated or higher (100):
- JUN (Jun proto-oncogene, AP-1 transcription factor subunit)
- TACC2 (transforming acidic coiled-coil containing protein 2)
- CPD (carboxypeptidase D)
- CEP97 (centrosomal protein 97)
- CCL25 (C-C motif chemokine ligand 25)
- TCP10L (t-complex 10 like)
- UBE2C (ubiquitin conjugating enzyme E2 C)
- KIAA0753 (KIAA0753)
- CYCS (cytochrome c, somatic)
- DAPK1 (death associated protein kinase 1)
- WASHC3 (WASH complex subunit 3)
- ANP32A (acidic nuclear phosphoprotein 32 family member A)
- CDH3 (cadherin 3)
- FBXO9 (F-box protein 9)
- HSPH1 (heat shock protein family H (Hsp110) member 1)
- RBM15B (RNA binding motif protein 15B)
- KIAA0894
- KLHL26 (kelch like family member 26)
- SNCA (synuclein alpha)
- CERK (ceramide kinase)
- CTF1 (cardiotrophin 1)
- MLEC (malectin)
- PGAM1 (phosphoglycerate mutase 1)
- PCLAF (PCNA clamp associated factor)
- ZNHIT6 (zinc finger HIT-type containing 6)
- ZNHIT2 (zinc finger HIT-type containing 2)
- HNRNPA3 (heterogeneous nuclear ribonucleoprotein A3)
- DBH (dopamine beta-hydroxylase)
- PRDM10 (PR/SET domain 10)
- DRD2 (dopamine receptor D2)
- DICER1 (dicer 1, ribonuclease III)
- CEP76 (centrosomal protein 76)
- ERLIN1 (ER lipid raft associated 1)
- ASRGL1 (asparaginase and isoaspartyl peptidase 1)
- CA4 (carbonic anhydrase 4)
- ATP2B1 (ATPase plasma membrane Ca2+ transporting 1)
- DNMT1 (DNA methyltransferase 1)
- CAPG (capping actin protein, gelsolin like)
- MVB12B (multivesicular body subunit 12B)
- GRID2 (glutamate ionotropic receptor delta type subunit 2)
- CTNNAL1 (catenin alpha like 1)
- SLC27A3 (solute carrier family 27 member 3)
- KLHL9 (kelch like family member 9)
- APEH (acylaminoacyl-peptide hydrolase)
- HSD17B11 (hydroxysteroid 17-beta dehydrogenase 11)
- IGHMBP2 (immunoglobulin mu DNA binding protein 2)
- ADCY2 (adenylate cyclase 2)
- KCNMA1 (potassium calcium-activated channel subfamily M alpha 1)
- FAM234B (family with sequence similarity 234 member B)
- DGAT1 (diacylglycerol O-acyltransferase 1)
- MAPRE3 (microtubule associated protein RP/EB family member 3)
- PROM1 (prominin 1)
- BTF3P11 (basic transcription factor 3 pseudogene 11)
- SOS2 (SOS Ras/Rho guanine nucleotide exchange factor 2)
- SYNRG (synergin gamma)
- ZNF783 (zinc finger protein 783)
- APOE (apolipoprotein E)
- ST8SIA3 (ST8 alpha-N-acetyl-neuraminide alpha-2,8-sialyltransferase 3)
- HDAC6 (histone deacetylase 6)
- NRIP3 (nuclear receptor interacting protein 3)
- DYNC2LI1 (dynein cytoplasmic 2 light intermediate chain 1)
- MOCS2 (molybdenum cofactor synthesis 2)
- ING1 (inhibitor of growth family member 1)
- BICRAL (BICRA like chromatin remodeling complex associated protein)
- ENDOU (endonuclease, poly(U) specific)
- CXCR4 (C-X-C motif chemokine receptor 4)
- PTK2B (protein tyrosine kinase 2 beta)
- ALG12 (ALG12 alpha-1,6-mannosyltransferase)
- NPDC1 (neural proliferation, differentiation and control 1)
- MAPK1IP1L (mitogen-activated protein kinase 1 interacting protein 1 like)
- ZNHIT3 (zinc finger HIT-type containing 3)
- INF2 (inverted formin 2)
- CYP2W1 (cytochrome P450 family 2 subfamily W member 1)
- NCAPD2 (non-SMC condensin I complex subunit D2)
- NR0B2 (nuclear receptor subfamily 0 group B member 2)
- RPA2 (replication protein A2)
- VAMP4 (vesicle associated membrane protein 4)
- BAHCC1 (BAH domain and coiled-coil containing 1)
- YIPF1 (Yip1 domain family member 1)
- ADH5 (alcohol dehydrogenase 5 (class III), chi polypeptide)
- TJAP1 (tight junction associated protein 1)
- ITGA2B (integrin subunit alpha 2b)
- SYTL2 (synaptotagmin like 2)
- ARFGAP1 (ARF GTPase activating protein 1)
- ZNF329 (zinc finger protein 329)
- ACO2 (aconitase 2)
- ACTG1 (actin gamma 1)
- KAZN (kazrin, periplakin interacting protein)
- TBC1D1 (TBC1 domain family member 1)
- PCNA (proliferating cell nuclear antigen)
- NUDT21 (nudix hydrolase 21)
- MPZL1 (myelin protein zero like 1)
- PRDM16 (PR/SET domain 16)
- CHAC1 (ChaC glutathione specific gamma-glutamylcyclotransferase 1)
- EMX1 (empty spiracles homeobox 1)
- CDHR1 (cadherin related family member 1)
- NPRL3 (NPR3 like, GATOR1 complex subunit)
- DCAF10 (DDB1 and CUL4 associated factor 10)
- CCL2 (C-C motif chemokine ligand 2)
- BAG3 (BAG cochaperone 3)

Down-regulated or lower (107):
- ACVR2B (activin A receptor type 2B)
- NR2C2 (nuclear receptor subfamily 2 group C member 2)
- GHR (growth hormone receptor)
- CCDC59 (coiled-coil domain containing 59)
- BBS4 (Bardet-Biedl syndrome 4)
- ELOC (elongin C)
- SPAG7 (sperm associated antigen 7)
- ARMC9 (armadillo repeat containing 9)
- DPYD (dihydropyrimidine dehydrogenase)
- PUDP (pseudouridine 5'-phosphatase)
- GNL3L (G protein nucleolar 3 like)
- CACNB1 (calcium voltage-gated channel auxiliary subunit beta 1)
- RPN1 (ribophorin I)
- KDSR (3-ketodihydrosphingosine reductase)
- ARHGAP28 (Rho GTPase activating protein 28)
- EGFR (epidermal growth factor receptor)
- ANAPC5 (anaphase promoting complex subunit 5)
- GGA2 (golgi associated, gamma adaptin ear containing, ARF binding protein 2)
- ATP2A3 (ATPase sarcoplasmic/endoplasmic reticulum Ca2+ transporting 3)
- CA12 (carbonic anhydrase 12)
- GPR37 (G protein-coupled receptor 37)
- ADCY2 (adenylate cyclase 2)
- COLGALT2 (collagen beta(1-O)galactosyltransferase 2)
- LYRM1 (LYR motif containing 1)
- ARMH3 (armadillo like helical domain containing 3)
- ACOX1 (acyl-CoA oxidase 1)
- CPNE6 (copine 6)
- DSG2 (desmoglein 2)
- ABCC3 (ATP binding cassette subfamily C member 3)
- SKIC2 (SKI2 subunit of superkiller complex)
- ABCE1 (ATP binding cassette subfamily E member 1)
- CPS1 (carbamoyl-phosphate synthase 1)
- TMED10 (transmembrane p24 trafficking protein 10)
- HADHA (hydroxyacyl-CoA dehydrogenase trifunctional multienzyme complex subunit alpha)
- FGA (fibrinogen alpha chain)
- PLEKHJ1 (pleckstrin homology domain containing J1)
- FEZ2 (fasciculation and elongation protein zeta 2)
- NOTCH1 (notch receptor 1)
- CALR (calreticulin)
- AKR1C1 (aldo-keto reductase family 1 member C1)
- ALPL (alkaline phosphatase, biomineralization associated)
- PSMD9 (proteasome 26S subunit, non-ATPase 9)
- ARHGAP35 (Rho GTPase activating protein 35)
- ANKRA2 (ankyrin repeat family A member 2)
- FLAD1 (flavin adenine dinucleotide synthetase 1)
- DHRS12 (dehydrogenase/reductase 12)
- DUSP4 (dual specificity phosphatase 4)
- RSRP1 (arginine and serine rich protein 1)
- COPZ2 (coat protein complex I subunit zeta 2)
- NUP133 (nucleoporin 133)
- BRCA2 (BRCA2 DNA repair associated)
- ADD3 (adducin 3)
- CXCR3 (C-X-C motif chemokine receptor 3)
- ST3GAL5 (ST3 beta-galactoside alpha-2,3-sialyltransferase 5)
- TP53BP1 (tumor protein p53 binding protein 1)
- MYO10 (myosin X)
- HLF (HLF transcription factor, PAR bZIP family member)
- PTGS1 (prostaglandin-endoperoxide synthase 1)
- KIFBP (kinesin family binding protein)
- DSCR4 (Down syndrome critical region 4)
- MFNG (MFNG O-fucosylpeptide 3-beta-N-acetylglucosaminyltransferase)
- NR2E1 (nuclear receptor subfamily 2 group E member 1)
- POP4 (POP4 ribonuclease P/MRP subunit)
- ATP6V0A2 (ATPase H+ transporting V0 subunit a2)
- DRD1 (dopamine receptor D1)
- AQP1 (aquaporin 1 (Colton blood group))
- XBP1 (X-box binding protein 1)
- CDH4 (cadherin 4)
- GM2A (ganglioside GM2 activator)
- H4C4 (H4 clustered histone 4)
- ACSBG1 (acyl-CoA synthetase bubblegum family member 1)
- AP1S2 (adaptor related protein complex 1 subunit sigma 2)
- SLC25A16 (solute carrier family 25 member 16)
- BCAT1 (branched chain amino acid transaminase 1)
- BABAM2 (BRISC and BRCA1 A complex member 2)
- CEACAM5 (CEA cell adhesion molecule 5)
- CDC42BPA (CDC42 binding protein kinase alpha)
- CDS2 (CDP-diacylglycerol synthase 2)
- AGL (amylo-alpha-1,6-glucosidase and 4-alpha-glucanotransferase)
- DCK (deoxycytidine kinase)
- CEP135 (centrosomal protein 135)
- HEBP1 (heme binding protein 1)
- CDKN2D (cyclin dependent kinase inhibitor 2D)
- TSPAN3 (tetraspanin 3)
- AKT1 (AKT serine/threonine kinase 1)
- DNAJC9 (DnaJ heat shock protein family (Hsp40) member C9)
- CSPG4 (chondroitin sulfate proteoglycan 4)
- BTC (betacellulin)
- CTDSP1 (CTD small phosphatase 1)
- AP1S1 (adaptor related protein complex 1 subunit sigma 1)
- NALF2 (NALCN channel auxiliary factor 2)
- NAXD (NAD(P)HX dehydratase)
- OXCT1 (3-oxoacid CoA-transferase 1)
- HLTF (helicase like transcription factor)
- EVA1B (eva-1 homolog B)
- ETV6 (ETS variant transcription factor 6)
- FDFT1 (farnesyl-diphosphate farnesyltransferase 1)
- CCNL2 (cyclin L2)
- CDK2 (cyclin dependent kinase 2)
- HROB (homologous recombination factor with OB-fold)
- TIMELESS (timeless circadian regulator)
- ESS2 (ess-2 spliceosome associated protein)
- ATF7IP (activating transcription factor 7 interacting protein)
- CBFA2T2 (CBFA2/RUNX1 partner transcriptional co-repressor 2)
- CBX8 (chromobox 8)
- ADAM18 (ADAM metallopeptidase domain 18)
- CPS1-IT1 (CPS1 intronic transcript 1)

Gene list: CPC006 HA1E 24H-BRD-K64642496-40.0
